Organism: Rattus norvegicus
Source: Enrichr library Gene Perturbations from GEO
Set type: genes differentially expressed after knockdown, knockout, mutation or overexpression of the named gene
Resource: http://www.ncbi.nlm.nih.gov/geo/

Up-regulated or higher (298):
Acot7, Acot9, Acsl4, Actb, Actg1, Actn1, Ahnak, Akr1b15, Akr1c3, Aldh3a1, Aldoa, Ankh, Anxa2, Anxa5, Areg, Arf1, Arf4, Arg1, Arhgap22, Arl4c, Arpc1b, Arpc2, Arpc5, Atf4, Axl,
Baiap2l1, Bcat1, Btg1, C1qbp, Calm1, Calu, Capg, Capn2, Cav1, Ccn2, Ccnd1, Ccnyl1, Cct3, Cd151, Cd44, Cd63, Cd82, Cdc37, Cdk2ap1, Cdr2, Cfl1, Clic1, Cnn3, Copb2, Cope,
Cryab, Cstf2, Ctsb, Cxcl10, Cyc1, Cycs, Cyp3a9, Cyp51, Cystm1, Dad1, Dap, Dbndd2, Ddx39a, Dok5, Dusp6, Dync1li2, Dynll1, Dynlt1, Eef1b2, Eef1d, Egr1, Eif1, Eif2s2, Eif3b, Eif3i,
Eif4a1, Eif5a, Eif6, Emb, Emc6, Emp1, Emp3, Eno1, Enpp1, Ercc1, Esm1, Ezr, Fabp5, Farp1, Fau, Fbl, Fdps, Fkbp1a, Flna, Fn1, Fxyd5, Tbrg1, G6pd, Gapdh, Gcsh,
Glrx3, Golm2, Gpx8, Gss, Gstp1, Hmgcs1, Hnrnpab, Hsp90aa1, Hspd1, Hspe1, Hypk, Igfbp4, Ilk, Inf2, Ipo4, Itgb1, Jak1, Jun, Kdelr2, Kdelr3, Klf6, Ldha, Lgals1, Lgals3, Lmna,
LOC100360491, LOC100912470, Rhou, Lox, Lrrc59, Lrrfip1, Map1b, Map2k1, Mapk6, Mapre1, Mcl1, Mdh2, Mgp, Mgst2, Micos10, Mmd, Morf4l2, Msmo1, Msn, mt-Nd3, Mtap, Myadm, Myl12a, Myof, Nap1l1,
Nedd8, Niban2, Nid2, Ninj1, Nme1, Nme2, Nsun2, Nucb1, Oaf, Odc1, Ola1, Ostc, P4hb, Pabpc4, Pamr1, Pcbp1, Pdcd5, Pdlim1, Pdpn, Pfdn4, Pfkp, Pfn1, Pgam1, Pgk1, Phlda3,
Pkm, Pkp1, Plp2, Pomp, Ppa1, Ppia, Ppp1ca, Ppp1r14b, Praf2, Prdx1, Procr, Prr13, Psma7, Psmb4, Ptbp1, Ptgis, Ptgs2, Ptma, Ptprn, Pvr, Pxn, Rab11a, Rab1a, Ran, Rasa1,
Reep5, Rexo2, Rab5if, Rhob, Ripk3, Rnf149, Rpl10a, Rpl11, Rpl17, Rpl18, Rpl27, Rpl28, Rpl31, Rpl35, Rpl38, Rpl4, Rpl6, Rpl8, Rplp1, Rps10, Rps17, Rps2, Rps20, Rps26, Rps27a,
Rps3, Rps5, Rps7, Rps9, Rpsa, S100a10, S100a11, S100a4, S100a6, Sar1a, Sat1, Sdc1, Sec11c, Sec13, Sec24d, Sec61b, Sec61g, Serpinb2, Serpinb9, Serpine2, Sh2b3, Sh3bgrl3, Slc20a1, Slc25a24, Slc25a5,
Slc29a1, Slc66a3, Smim3, Socs5, Spp1, Sqor, Ssr1, Stub1, Surf4, Tacc2, Tagln2, Tcp1, Tes, Tfg, Tgfb1i1, Tgif1, Timp1, Tmbim1, Tmed2, Tmem97, Tnfrsf11b, Tnfrsf12a, Tnfrsf26, Tomm20, Tpbg,
Tpi1, Tpm2, Tpm4, Trim8, Tspo, Ttll12, Tuba1c, Tubb5, Tubb2a, Tubb4b, Tubb6, Txn1, Uap1, Vasp, Vcan, Vim, Vmp1, Wdr1, Xbp1, Ybx1, Ybx3, Ywhag, Ywhah

Down-regulated or lower (302):
Ppfibp1, Plpp3, B2m, Serpinb10, C1r, Aga, Reck, Pcolce, Rpl22l1, Ctdsp2, Nkain4, Colec12, Cryl1, Tsen34, Nnt, Rsrp1, Ndrg1, Iscu, Wls, Rai14, Dpysl2, Gpc1, Sub1, Bsg, Serinc1,
Aldh6a1, Cfh, Gulp1, Sod3, Sdc2, Eif3e, Nfe2l2, Ccni, Igfbp7, Fstl1, Cyb5r3, Oat, Arhgap18, Gatd3a, Rps4x, Macf1, Psenen, Fuca1, Tceal9, Sparc, Pbx3, Hexim1, Gdi1, Sidt2, Gjb2,
Gas6, Cpq, Dolk, Sema3d, Dhrs3, Septin7, Nudt4, Ackr3, Lypla1, Emc2, Prss23, Klhl9, Fat1, Plpp1, Nid1, Cited2, Mxra8, Srp14, Col1a1, Tspan3, Cpe, Slc24a3, Crim1, Lmo4, Tax1bp1,
Klhl7, Tnip1, Srrm2, Gstm5, Foxj3, Clk1, Icam1, Pgpep1, Hnrnpa0, H2az2, Timp3, Sned1, Cst3, Pawr, Cobl, Rilpl2, Tmem14a, Rcan2, Maged1, Col5a2, Hmgn3, Rapgef5, Calm2, Hp1bp3, Idh2,
Aqp1, Fzd1, Lpl, Rbbp4, Smoc1, Tnc, Sema3c, Ngly1, Dcn, Ndufa1, Pros1, Plac9, Trim35, Bmp4, Rnf13, Pttg1ip, Ppt1, Bex3, Postn, Cyp26b1, Col8a2, Svep1, Ifi27, Pdzrn3, Myl9,
Grn, Slc3a2, Nop53, mt-Co1, Stat1, Cdc42ep3, Cobll1, Zfp36l2, Rps27, Bnip3l, App, C3, Cd47, Selenop, Laptm4b, Tbx15, Tsc22d1, Clic2, Mylip, Gpc6, Adamts5, Sptan1, Slc25a3, Htra1, Oxr1,
Col3a1, Marchf2, Lamp2, Sult1a1, Itgbl1, Sulf2, Inhca, Hnrnpr, Scara5, Sh3bgrl, Rfx5, Eif3f, Timp2, Emilin1, Rpl19, Pygb, Spats2l, Lpar1, Fzd2, Nbl1, Tmem59, Abi3bp, Emp2, Rhobtb1, Hexa,
Lrrc32, Eef1a1l2, Nxt1, Tagln, Snx3, Eef1a1, Lats2, Eif4a2, Cox7a2l, Bend5, H3f3b, Atp6v0d1, Fkbp9, Slc25a51, Gpc4, Gpx1, Grcc10, Ftl1, Loxl1, Fbxw5, Ifgga2l1, Gzf1, Foxp2, Gpc3, Man1a1,
Wdr6, Matr3, Ccdc80, Alcam, Snrpel1, Pgrmc1, Dpp7, Hsd3b1, Rnf14, Cavin2, Fbxo3, Igf2, Prnp, Scp2, Dab2, Scara3, Clic3, Hprt1, Bnc2, Rbm5, Col1a2, Ano6, Scpep1, Cdh1, Tnnt2,
Scg2, Eci3, Hibadh, Adam15, B4galt4, Mfap5, Cdh11, Washc3, Tmsb4x, Dennd2b, Zfp36l1, Mrfap1, Twsg1, Slc5a6, Ccn5, Tcf4, Lamp1, Cxcl16, Laptm4a, C1s, Cdo1, Aldh2, Rbbp7, Hmgb1-ps33, Itm2c,
Cisd1, Plxnb2, Lamb2, Ostm1, Nedd4, Boc, Ephx1, Selenbp1, Ctsa, Tcn2, Col4a5, Rnd3, Atp6v0e1, Sdf4, Ccng2, Sec62, Ubc, Vkorc1, Dkk3, Tcp11l2, Csad, Smpd1, Cd81, Tmem43, Ccn3,
Use1, Itm2b, Serinc3, Cpd, Nupr1, Igfbp2, Ltbp3, Tspan6, Agtr1a, Rpl41, Cldn11, Sox4, Ogn, Amotl2, Fmod, Txnip, Tm4sf1, Ap1s3, Mdh1, Nck1, Tfpi, Gsta1, Ccnd3, Slc4a4, Fhl1,
Cemip, Hmgn2

Gene set: EGFR drugactivation rat GSE5282 sample 1867
Study: GSE5282
